Set: Lucanthone_CHP-212
Species: Homo sapiens
Database: Harmonizome dataset Tahoe Therapeutics Tahoe 100M Perturbation Atlas
Description: Lucanthone perturbation in CHP-212 cell line (Tahoe Therapeutics)
Set type: drug perturbation
Association: gene-drug perturbation associations by differential expression of gene following drug perturbation
Measurement: gene expression by RNA-seq

Increased expression (100):
HELZ, DSCAM, NAMPT, PUM2, NUP58, RBPJ, FAM13A, AKT3, XPO1, TNKS, PJA2, GNA13, CDC27, DHX9, ZNF292, HIF1A, ITPRID2, ATP2B1, CHD1, NPEPPS, MED13L, RSRC2, ASPM, KIRREL1, CCNY,
MAP1B, QKI, ARHGAP5, KCTD3, SEPTIN9, CASC3, PSME4, RUNX1T1, CENPF, KMT2C, TOP2A, DHX15, CTNNA1, SH3RF1, VAPA, TM9SF3, PPP2R5E, OLA1, GLS2, PPP1R15B, MSMO1, UBE2E2, SUCO, HMGB2, SSBP2,
PTPN12, GOLGA4, DYNC1H1, LCORL, TNRC6A, SETD2, MARCHF6, PPP1CB, MBNL2, HMBOX1, BRWD1, MEMO1, SMG7, LPIN1, UTP18, EIF4G1, TXNDC11, TOP2B, GPCPD1, FAM13B, BIRC6, HNRNPA1, PCM1, TET2, TAB2,
TP53BP1, FIP1L1, NUP54, CTDSPL2, FOXO3, UBE2D3, OSBPL8, NUS1, XPR1, RNF145, PPP1R12B, ADAM9, MAP3K1, EGLN1, USP15, KPNA2, HERC1, TJP2, NCKAP1, BTAF1, MINDY3, USP3, MMAB, NUDT21, EYA1

Decreased expression (100):
- IGF2 (insulin like growth factor 2)
- GAPDH (glyceraldehyde-3-phosphate dehydrogenase)
- AKAP12 (A-kinase anchoring protein 12)
- DDX1 (DEAD-box helicase 1)
- LSAMP (limbic system associated membrane protein)
- ACTG1 (actin gamma 1)
- NRG1 (neuregulin 1)
- VIM (vimentin)
- RPS6 (ribosomal protein S6)
- PTMA (prothymosin alpha)
- NALF1 (NALCN channel auxiliary factor 1)
- VCL (vinculin)
- RPL35A (ribosomal protein L35a)
- EXT1 (exostosin glycosyltransferase 1)
- TPT1 (tumor protein, translationally-controlled 1)
- PTPRD (protein tyrosine phosphatase receptor type D)
- LRFN5 (leucine rich repeat and fibronectin type III domain containing 5)
- HSP90B1 (heat shock protein 90 beta family member 1)
- RPLP1 (ribosomal protein lateral stalk subunit P1)
- RPS24 (ribosomal protein S24)
- RPL34 (ribosomal protein L34)
- ZBTB20 (zinc finger and BTB domain containing 20)
- RPL11 (ribosomal protein L11)
- THSD4 (thrombospondin type 1 domain containing 4)
- RPL23 (ribosomal protein L23)
- IER3 (immediate early response 3)
- IMMP2L (inner mitochondrial membrane peptidase subunit 2)
- RPS8 (ribosomal protein S8)
- TMSB10 (thymosin beta 10)
- RPL19 (ribosomal protein L19)
- BCAS3 (BCAS3 microtubule associated cell migration factor)
- RPLP0 (ribosomal protein lateral stalk subunit P0)
- RPL38 (ribosomal protein L38)
- COL1A1 (collagen type I alpha 1 chain)
- RPS25 (ribosomal protein S25)
- BPTF (bromodomain PHD finger transcription factor)
- SYT1 (synaptotagmin 1)
- LINGO2 (leucine rich repeat and Ig domain containing 2)
- RBMS3 (RNA binding motif single stranded interacting protein 3)
- EFNA5 (ephrin A5)
- CDH10 (cadherin 10)
- PABPC1 (poly(A) binding protein cytoplasmic 1)
- BMPR2 (bone morphogenetic protein receptor type 2)
- RPS16 (ribosomal protein S16)
- TRIO (trio Rho guanine nucleotide exchange factor)
- ENO1 (enolase 1)
- RPL12 (ribosomal protein L12)
- HSP90AA1 (heat shock protein 90 alpha family class A member 1)
- RPS27 (ribosomal protein S27)
- RPS12 (ribosomal protein S12)
- MACF1 (microtubule actin crosslinking factor 1)
- NPAS2 (neuronal PAS domain protein 2)
- HSPA5 (heat shock protein family A (Hsp70) member 5)
- RPL37A (ribosomal protein L37a)
- S100A6 (S100 calcium binding protein A6)
- RPS23 (ribosomal protein S23)
- CACNA2D1 (calcium voltage-gated channel auxiliary subunit alpha2delta 1)
- NDRG1 (N-myc downstream regulated 1)
- RPS19 (ribosomal protein S19)
- TIMP3 (TIMP metallopeptidase inhibitor 3)
- RPL31 (ribosomal protein L31)
- RPL26 (ribosomal protein L26)
- CUX1 (cut like homeobox 1)
- RPL7A (ribosomal protein L7a)
- RPS29 (ribosomal protein S29)
- RPTOR (regulatory associated protein of MTOR complex 1)
- SLIT2 (slit guidance ligand 2)
- RPL28 (ribosomal protein L28)
- MAPK10 (mitogen-activated protein kinase 10)
- SP100 (SP100 nuclear body protein)
- RPS11 (ribosomal protein S11)
- EIF1 (eukaryotic translation initiation factor 1)
- TOMM20 (translocase of outer mitochondrial membrane 20)
- BICD1 (BICD cargo adaptor 1)
- ZNF804A (zinc finger protein 804A)
- RPL36A (ribosomal protein L36a)
- RPS14 (ribosomal protein S14)
- ASPH (aspartate beta-hydroxylase)
- EGR1 (early growth response 1)
- CRH (corticotropin releasing hormone)
- FTL (ferritin light chain)
- DIAPH2 (diaphanous related formin 2)
- RPL9 (ribosomal protein L9)
- KPNB1 (karyopherin subunit beta 1)
- DHRSX (dehydrogenase/reductase X-linked)
- NREP (neuronal regeneration related protein)
- ZSWIM6 (zinc finger SWIM-type containing 6)
- RPS27A (ribosomal protein S27a)
- CPED1 (cadherin like and PC-esterase domain containing 1)
- RPL32 (ribosomal protein L32)
- TCF7L2 (transcription factor 7 like 2)
- SLC38A2 (solute carrier family 38 member 2)
- COL4A5 (collagen type IV alpha 5 chain)
- AGAP1 (ArfGAP with GTPase domain, ankyrin repeat and PH domain 1)
- GCC2 (GRIP and coiled-coil domain containing 2)
- KLHL13 (kelch like family member 13)
- GBE1 (1,4-alpha-glucan branching enzyme 1)
- RPL30 (ribosomal protein L30)
- RIGI (RNA sensor RIG-I)
- RPL37 (ribosomal protein L37)
